Gene set: CXCL5 KO mouse GSE43337 sample 2907
Species: Mus musculus
Database: Enrichr library Gene Perturbations from GEO
Study: GSE43337
Set type: genes differentially expressed after knockdown, knockout, mutation or overexpression of the named gene
Resource: http://www.ncbi.nlm.nih.gov/geo/

Up-regulated or higher (346):
Cyp2c65, Klf2, Stbd1, Mex3a, Bag3, Eng, Mybpc2, Actc1, Adm, Nup210, Bcl6b, Acvrl1, Dmkn, Camk1g, Pcx, Ephx3, Galnt18, Tcap, Dusp8, Serpinb11, Grn, Kplce, Fam220a, Dsc1, Myot,
Dgat2, Mvb12b, Dmbt1, Ldb3, Afm, Tmed9, Areg, Fitm1, Notch3, Sprr3, H2ac23, Neurl1b, Ccl17, Defb14, Calm4, Ces2g, Lce1a1, Casq1, Tmem254, Perm1, Serpinb5, Dnajb1, BB217526, Smtnl1, Ccn5,
Srl, Kprp, 2310043M15Rik, Lmod1, Adamts8, Ddit4, Abra, Ripor1, Hba-a2, Tnnt3, Bmp2k, Myh2, Shisa3, Bpgm, Ppp1r27, Spata18, Itgb1bp2, Klf16, Rprml, Klk7, Ighg3, Thrsp, Galnt16, Tgm3, BC048679,
Tnrc18, Or7g32, Rptn, Lgals1, Pygm, Slc4a1, 9430034N14Rik, Apol6, Cxcl15, Vmn1r195, Elovl4, Prkd2, Rcsd1, Bcan, Hbq1a, Lce1c, Eif4ebp2, Slc25a1, Cacna1s, Igkv4-91, Rin3, Sorbs3, Gsdma, S100a14, Unc5a,
Tubb4a, Ube2l6, Mybpc1, Lgals7, Or8h7, Plin1, Mylk2, Hspg2, Actg2, Tmem45b, Tmcc2, A530016L24Rik, Rrp8, Gata5, Ckmt2, Actn2, Ccl8, Hlx, Cd99, Serpinb3b, Krt15, Ciita, Retn, Rn28s1, Hrc,
Lamb2, Ankrd23, Apoe, Mrgprf, Rpl3l, Tmem182, Arl15, Lce1a2, Srf, Hjv, Bglap3, Tmem252, Suds3, Hspb7, Ckm, Ovol1, Chmp4b, Ighm, Slc12a4, Slc38a5, E030024N20Rik, Clca1, Fetub, Fzd9, Ckb,
Myoz1, Hba-a1, Npnt, Acer1, Cdh16, Psapl1, Tuba8, Fasn, Nprl3, Vtn, Myh11, Crhr2, Jph2, Cavin4, Hbb-bt, Bglap, Aoc3, Sprr1a, Lmnb1, Trim10, Sprr2b, Rapgef3, Il36rn, 2300002M23Rik, Metrn,
Lce1h, Orai3, Hspa1b, 9530039L23Rik, Fmod, Klf4, Arl6ip5, Tpm2, Trdn, Lamb3, Hspb3, Cnfn, Capns2, Nr4a1, Mxra8, Pitx1, Lipm, Rasl11b, Acads, Pvalb, Xirp1, 1700049J03Rik, Krt78, C230098O21Rik, Hspb6,
Myl2, Scarb1, Dll1, Lce1f, AY036118, Wnt10a, Per1, Ptms, Flnc, Eddm13, Obscn, Defb6, Cdk5r2, Hrnr, Tspo2, Spink5, Irx1, Srpra, Snca, Elovl6, Otop3, Mb, Stard8, Fcna, Thbs4,
Nkpd1, Atp9a, Slc2a5, C530007A02Rik, Plxnd1, Tmod4, Plin4, Ube2o, Tmem54, Lce1b, Pf4, H2-Aa, Cpxm1, Defb3, Rn18s, Alas2, Cilp, Mybphl, Serpinb12, Matn4, Lars2, Ajuba, Scarb2, Casq2, Klhl40,
Sprr2a1, Sprr2e, Hspa1a, Jsrp1, Irf2bpl, Klhl30, 6230426I18Rik, Vgll2, Klk10, Tnnt1, Des, Atp2a1, Nes, Slc46a2, Kifc1, Ppbp, Ier5l, Acer2, Hectd4, Eno3, Lrrn4cl, Mideas, Sod3, Tnni1, Mfge8,
H1f5, Tm4sf4, Hoxb4, Popdc1, Sult1c2, Ryr1, Lctl, Lypd3, Crisp1, Dsg1a, Wnt4, Riox1, Lce1e, Fchsd1, Calml3, Serpinb3c, Lce1g, Cyp26b1, Syt17, Myf6, Cd74, Trim54, Krt5, Got2,
2310002L09Rik, Lmod3, Nrap, Reg1, Pgam2, Cyp20a1, Teddm3, Sh3rf2, Vdac1, Fmnl3, Myl1, Ambp, Egr1, H2ac4, Lce1m, Slc2a4, Pinlyp, Sim2, Lce1i, Il36a, Trp53i11, Or4c12b, Ada, N4bp3, Ankrd2,
Or10q12, Pfkm, Pltp, Plac9, Serpinb3a, Aqp3, Nmrk2, Sbspon, H2-Ab1, Eef1a2, Inpp5f, Gsg1l, Dync1li1, Cysrt1, Yap1, Cdsn, Uchl1, Sfxn2, Tbxa2r, Degs2, Tmem38a, Sbsn

Down-regulated or lower (253):
Csf3r, Slfn3, Rgn, Ucp1, Or5w20, AK129341, Ttll6, Lrrk2, Uox, Cd300lf, Scp2, Akr1c6, Slc16a12, Bbs10, Zfp677, Gpr34, IL1F9, Snx10, Camp, A330032P22Rik, Gin1, Ear3, Cox18, Lipo1, Trem3,
Kdm5d, Zfp617, Ear10, Il1b, Basp1, Zfp946, Dbt, Mrgpra2b, Mcemp1, Afp, Cxcl3, Nxt2, Zfand4, Ddx3y, F13a1, Alkal1, Il12a, Ccl4, Neat1, Klra2, Atp10d, Mospd2, Gpat3, Zfp987, Fbxl5,
Hcar2, Pla2g7, Caap1, Alb, Mefv, Lilra6, Clec12b, Rptoros, Eif2s3y, Rab44, Aldob, Vti1b, Zfp758, AI314760, Myb, Kctd8, Ccdc17, Serpina1b, Cfap43, Itgb2l, Mycl, Cd200r1, S100a9, Gm10406, Arg2,
Retnlg, Fpr1, Dnajc21, Ap3s1, Cxcl2, Cstdc4, Cebpg, Aph1a, Cxcr2, Tatdn2, Spink2, Zfp960, Bet1, Gpcpd1, Ptx3, Sfrp2, Gm11992, Rgcc, Lipg, Raly, Slc40a1, Mup5, Cd33, Sult2a6, Zfp930,
Rp2, Tecrl, Fbxl3, Slc6a14, Mfsd2a, 4632427E13Rik, Marco, Mterf1b, Sult1d1, Snx2, Smco4, Mmp8, Ngp, Wfdc21, Serf1, Clec4e, Zfp997, Zfp994, Uxs1, S100a8, Slc39a8, Sat1, Stfa1, Mdfi, Mup1,
Trem1, Zfp53, Cmpk1, Or6n2, Rpe, Clec7a, Tnfsf14, Nabp1, F3, Prg2, Hpd, Anp32a, Ear6, Acsm3, Tmem38b, Amd2, Klrd1, Acsf2, Zfp119b, Serpina1d, Ccl6, Cfap69, Clec4d, P2ry13, Slc25a16,
Shh, Cep83, Npr3, Appl2, SIGLEC5, Fpr2, Rps12, Srsf5, Zfp51, Serpinb2, Dynlt1b, Omd, Akr1c18, Ctsc, Fgf7, Prok2, Ccng2, Atp1b1, Ift74, Mageh1, Cxcl5, Nppa, Sack1e, Mir100hg, Samsn1,
Fgg, 5830428M24Rik, Pla2g4a, Apoa2, F10, Igsf6, Stfa2l1, Tmem33, Atp6v0d2, Mest, Wfdc17, Stfa2, Ahsg, Snhg20, Nat2, Slc16a6, Nampt, Lcp2, Fgb, Iqub, Ifitm6, Zbbx, Ms4a6d, Snap23, Csta2,
Tyrobp, Acod1, Ear7, Lilrb4a, Crct1, Clec3b, Akr1c14, Nyap1, Cyp2a5, Plek, Agxt, Dgkg, Marf1, Mir22hg, Mup4, Scrg1, Tpd52, Btk, Fabp1, Olr1, Bdnf, Zfp985, Saxo6, A430110M15Rik, Nppb,
Pfdn4, Stx11, Lox, BC100530, Ms4a4d, Rab9, Clec2d, Fgfbp1, Casp4, Brd8dc, Bmpr1b, Spp1, Trim30b, Pgm1, Chil3, Slfn4, Tnnc2, Chil4, Mbip, Ms4a8a, Sh3bgrl, Pirb, Zfp442, Tc2n, Samd9l,
Acta1, 9330159M07Rik, Sirpb1b
